GSE109285 Mature-OE-Mature OE Mm Cells
Homo sapiens, Enrichr library Diabetes Perturbations GEO 2022

Study: GSE109285
Set type: genes differentially expressed in disease samples or models against controls
Resource: https://appyters.maayanlab.cloud/#/Gene_Expression_T2D_Signatures

Down-regulated or lower (203):
MUC20, SP6, NEBL, COX6A2, BACE2, CC2D2B, LAD1, S100A1, PDX1, GSTM2, GPR45, PPP1R3D, PRR29, MCOLN3, CRHR1, GALNT9, GSTM1, ADGRF5, UCN3, NPR1, HSPA12A, GALNT14, S100A10, GUCY2C, SH3PXD2A,
SPOCK2, SLC12A7, TMEM215, CHP2, INSRR, PDYN, NTRK1, MLPH, PDE5A, SPOCK1, MREG, PIGR, PRDM1, P2RY6, NKAIN1, CDA, FRMD5, SYNDIG1L, MAP3K19, LMO1, GLRA1, DEFB1, DIRAS2, CD79A, PLPPR1,
DGKG, GNG12, SYTL4, SNTG1, RAB6B, OLFM4, FAM217B, BAIAP2, SLC2A2, FZD7, PPARG, MNX1, HMGA1, KCNJ12, TMED6, NFIX, GALR1, MAFA, NMNAT2, CD93, NNAT, CIB3, SDK2, CNTNAP2, IQGAP2,
SLC5A10, SLC35F2, OAS2, ITPKB, PLK3, LINGO3, GGT7, SLC28A2, KRT80, JAKMIP1, ADORA2B, G6PC2, IGSF1, CNNM1, FKBP1B, ATF5, ASB11, ENHO, TMPRSS4, PCSK1, S100Z, NYAP2, SPSB4, SEZ6L, TRPM5,
CTTNBP2, NR1I2, NPNT, VLDLR, SORL1, KCNH5, ITGA2, MYO15B, MYO3A, CHRM3, HADH, CPNE4, CREB3L1, FREM2, TMIGD3, RIMS3, INHBA, SGCZ, TMPRSS2, EDN2, DCT, PTPRM, FHDC1, SCARF2, PSD4,
ABCC2, IAPP, ELOVL4, ADRA2A, MYO18B, GRIN1, RELN, CD44, NKX6-1, PAPSS2, FAM151A, TMEM132B, MUC4, CNTFR, ACOT11, FILIP1, FRZB, USH2A, RASGRF1, OVOL2, RSPO4, CPED1, CLDN2, VIL1, TH,
TUBB3, KCNIP1, FER1L6, CPB2, GLP1R, PCDHAC2, UNC5B, CLEC12B, KCNF1, PRSS53, DOK7, P2RY1, F13A1, CDH7, RAB17, LANCL3, RNF182, GLOD5, TNFRSF9, LIMCH1, RPRML, GAD1, EMID1, MLXIPL, ADORA1,
AGXT2, HAPLN4, GCGR, NPY, LRRN2, PPP1R1A, GALNT18, SLC6A19, TRPM3, KCNG3, GPX2, FRAS1, STK26, LGALS12, AKAP6, IKZF3, SACK1D, CNR1, MAPKAPK3, CAPN11, MSLN, COL6A6, LRRC26, S100A4, VSTM2L,
PRLR, ST8SIA5, GPR158
